Set: iodixanol
Species: Homo sapiens
Database: Harmonizome dataset LINCS L1000 CMAP Chemical Perturbation Consensus Signatures
Set type: small molecule perturbation
Association: gene-small molecule associations by differential expression of gene following small molecule perturbation
Measurement: gene expression by L1000 assay

Decreased expression (1):
- CASP10 (caspase 10)
